Silenced gene: DNAAF5
Species: Homo sapiens
Database: CM4AI KOLF21J CRISPRi Gene Perturbation Atlas, Harmonizome

Up-regulated genes (247):
AANAT, ABCA10, ABHD1, ABLIM2, ACADL, ACSS1, ADAM2, ADAMTS17, AMER2, AMN, ANGPTL8, APOBEC3G, APOL3, AREL1, ARL10, ARSF, ATP6V1F, AZIN2, BMP7, BRI3, BRINP1, C11orf87, C17orf100, C1orf105, CAMK2A,
CASS4, CBLL1, CCDC17, CCDC87, CCDC92, CCN3, CCN5, CCNA1, CCR3, CDKN2B, CENPW, CFAP99, CFHR3, CHPF, CLDN14, COL20A1, COPZ2, COX7A1, CREB3L3, CRYBA1, CSF1R, CTSS, CTSW, CUTC, CYBB,
DLX4, DNASE1L3, DNASE2B, DQX1, DXO, ECE2, EFCC1, EHF, EIF4A1, ELAPOR2, ENTPD8, EPCAM, EPGN, ERAS, ETV2, EXOC3L2, FAM227A, FAM237B, FBXL22, FDX2, FFAR4, FGF14, FGF7, FMOD, FOXD1,
FPR1, FREM2, FRK, GABRR3, GBP7, GDF6, GEMIN7, GNG5B, GNG8, GNLY, GOLGA6B, GOLGA6L4, GOLGA8T, GPR52, GRAPL, GRIN1, GSDMB, H1-6, H3C13, HCRT, HCST, HLA-A, HLA-C, HMX1, HOXA11,
HYAL4, ICAM2, IGF2, ITPKA, KANSL3, KCNE4, KCNJ1, KCNRG, KCNS1, KIF19, KLHL1, LANCL3, LDB3, LENG8, LRCOL1, LRRC24, LRRTM3, LTF, MAGEA2, MAMDC4, MARCKSL1, MB, MBOAT4, MEI1, MFHAS1,
MIXL1, MLN, MPL, MRPL50, MS4A13, MSMP, MYL5, MYO1A, MYORG, NAT14, NDUFA13, NDUFA8, NEGR1, NOTUM, NPIPA2, NPM2, NPNT, NQO2, NRSN1, NUMBL, NUTM2E, NXF2, ODAPH, OLIG2, OOSP1,
OOSP4B, OPTC, OR2A5, OR52N5, OR5H6, ORM1, OTOP1, P4HTM, PABPC1L2B, PADI3, PCDH19, PCDHB4, PCDHGA2, PDCL2, PFN4, PHACTR3, PIK3CA, PIP, PLA2R1, PLAC8, PNLIPRP2, POU5F1B, PPP1R27, PROZ, PTGDR,
PYDC1, QTGAL, RAC3, RANGRF, REM1, RGSL1, RIBC1, RNF125, RPA4, RTBDN, RTL8A, SAMD15, SAPCD1, SCRG1, SDR39U1, SEL1L2, SEPTIN12, SERPINB3, SIAH3, SLC17A8, SLC37A2, SLC45A2, SLX1A, SMCO3, SMIM31,
SMPD1, SOST, SPEGNB, SPHKAP, SPINDOC, SPMIP3, SPTSSB, SULT6B1, SUSD2, TAFA3, TARP, TAS2R42, TCAP, TDO2, TEX29, TEX52, THEM6, THPO, THUMPD3, TIMD4, TMEM176B, TMEM86B, TMPRSS11D, TMPRSS4, TNFRSF6B,
TNS4, TOMM5, TRAF5, TRIAP1, TSGA13, TSPAN16, TTC24, TTC5, TUBA8, TXLNB, UNCX, UTS2, VCAM1, VCX3A, VGLL1, VPREB3, VWF, XK, ZAR1, ZNF441, ZNF471, ZNF831
